CPC008 A549 6H-ncgc00242364-01-10.0
Homo sapiens, Enrichr library LINCS L1000 Chem Pert

Set type: genes differentially expressed after treatment with a drug or compound
Resource: https://clue.io/

Up-regulated or higher (70):
- ABCF2 (ATP binding cassette subfamily F member 2)
- ACAA2 (acetyl-CoA acyltransferase 2)
- ADCY2 (adenylate cyclase 2)
- ADH5 (alcohol dehydrogenase 5 (class III), chi polypeptide)
- AFF1 (ALF transcription elongation factor 1)
- ANKRD12 (ankyrin repeat domain 12)
- ANXA2P2 (annexin A2 pseudogene 2)
- APMAP (adipocyte plasma membrane associated protein)
- ART3 (ADP-ribosyltransferase 3 (inactive))
- ATP2B2 (ATPase plasma membrane Ca2+ transporting 2)
- ATP2C1 (ATPase secretory pathway Ca2+ transporting 1)
- ATXN10 (ataxin 10)
- BBS4 (Bardet-Biedl syndrome 4)
- BDH2 (3-hydroxybutyrate dehydrogenase 2)
- BNIP3 (BCL2 interacting protein 3)
- C11orf71 (chromosome 11 open reading frame 71)
- C5 (complement C5)
- C6orf62 (chromosome 6 open reading frame 62)
- CAPZA2 (capping actin protein of muscle Z-line subunit alpha 2)
- CCNC (cyclin C)
- CHML (CHM like Rab escort protein)
- CHRNA9 (cholinergic receptor nicotinic alpha 9 subunit)
- CLN3 (CLN3 lysosomal/endosomal transmembrane protein, battenin)
- CLN5 (CLN5 lysosomal BMP synthase)
- CMPK1 (cytidine/uridine monophosphate kinase 1)
- COCH (cochlin)
- CPNE3 (copine 3)
- CRTC3 (CREB regulated transcription coactivator 3)
- DLEC1 (DLEC1 cilia and flagella associated protein)
- DRD1 (dopamine receptor D1)
- ERG28 (ergosterol biosynthesis 28 homolog)
- ETF1 (eukaryotic translation termination factor 1)
- FERMT2 (FERM domain containing kindlin 2)
- GABPB1 (GA binding protein transcription factor subunit beta 1)
- GAPDH (glyceraldehyde-3-phosphate dehydrogenase)
- H2AC11 (H2A clustered histone 11)
- HBS1L (HBS1 like translational GTPase)
- HEATR1 (HEAT repeat containing 1)
- HEBP1 (heme binding protein 1)
- HLF (HLF transcription factor, PAR bZIP family member)
- HLTF (helicase like transcription factor)
- HSPG2 (heparan sulfate proteoglycan 2)
- HUNK (hormonally up-regulated Neu-associated kinase)
- HUS1 (HUS1 checkpoint clamp component)
- IL17RC (interleukin 17 receptor C)
- KCNH6 (potassium voltage-gated channel subfamily H member 6)
- KNL1 (kinetochore scaffold 1)
- KRIT1 (KRIT1 ankyrin repeat containing)
- LAMB4 (laminin subunit beta 4)
- LRPAP1 (LDL receptor related protein associated protein 1)
- MRPL11 (mitochondrial ribosomal protein L11)
- NALF2 (NALCN channel auxiliary factor 2)
- NFIB (nuclear factor I B)
- NOS2 (nitric oxide synthase 2)
- NR4A3 (nuclear receptor subfamily 4 group A member 3)
- NUDT21 (nudix hydrolase 21)
- OPLAH (5-oxoprolinase, ATP-hydrolysing)
- OR10J1 (olfactory receptor family 10 subfamily J member 1)
- PREPL (prolyl endopeptidase like)
- RETREG2 (reticulophagy regulator family member 2)
- RNGTT (RNA guanylyltransferase and 5'-phosphatase)
- SLC25A46 (solute carrier family 25 member 46)
- SLC27A3 (solute carrier family 27 member 3)
- SLC5A6 (solute carrier family 5 member 6)
- SOX11 (SRY-box transcription factor 11)
- SYNRG (synergin gamma)
- TAF4B (TATA-box binding protein associated factor 4b)
- TBC1D1 (TBC1 domain family member 1)
- TRIM13 (tripartite motif containing 13)
- XIST (X inactive specific transcript)

Down-regulated or lower (25):
ARHGAP22, ASS1, BLM, BLTP2, CAPN1, CD320, CDC42BPA, CDC45, CEBPB, CSH1, DDR1, FOXO4, G3BP1, GYG2, ITIH4, JPT2, MACF1, OLFML2B, PCM1, PTPRK, SGF29, SLC35A1, SMAD3, TRIB1, WASHC4
